BRD-K27529556
Homo sapiens, Harmonizome dataset LINCS L1000 CMAP Chemical Perturbation Consensus Signatures

Set type: small molecule perturbation
Association: gene-small molecule associations by differential expression of gene following small molecule perturbation
Measurement: gene expression by L1000 assay

Increased expression (244):
LDB3, STMN1, RFPL1S, ZNF493, ERGIC2, CNKSR2, PLA2G1B, FNTA, AQP2, MOBP, PHKB, MRPL20, LSM7, INTS13, ICMT, GJB1, MAGEL2, H2AC6, H2BC11, CD200, SPOCK3, PPP1R17, SEC62, H2BC12, DNAJC8,
VPS35, CAMKMT, PID1, TMCO1, EIF4E2, MTUS2, HMGCL, CA3, MACROH2A1, RBX1, COPS5, PTPRR, CCL8, FPR2, PPT1, PSMD7, KDM8, PLAGL1, TYW2, EFCAB14, PANK4, PDS5B, DUSP26, CAND1, PRND,
PGGT1B, LILRA3, WT1, DGKB, MAD2L1BP, TPM3, NELL1, CADPS, ZBED2, CDC40, LIMK2, GTF2E1, GINS2, KDM5B, NADK, DLK2, ZNF451, MYO5C, UQCR11, TRIT1, PTPRO, FAM111A, TMED2, LMTK1, IREB2,
ZNF804A, CELA3B, SECTM1, GAD2, ACP3, AP3M2, GPN2, SSX7, ARPC3, MAP6D1, ZNF426, IDO1, MED20, ELOB, ELOVL1, TREM1, OPRK1, CTRB2, RYR2, SERPING1, DBT, ORC6, P2RY10, ATXN7L3B, CRISP3,
CHN2, SST, CASP4, PEX5L, C2CD2L, HIBCH, IFNA4, PAQR5, LILRB2, EGR4, FKBP14, ITFG1, RPL22, TTC1, KCNA4, DEPDC1B, ID4, THAP3, TLR8, DLGAP2, TCF21, FH, LAMTOR3, SRP14, ADAMTS5,
LLGL2, GNRHR, HTR1E, AP4S1, TMPRSS4, RPAIN, PSMA4, EIF4A3, CACNA2D3, COL4A5, RALB, SELENOW, H2BC21, RBM4, SUPT4H1, UQCRC2, IAPP, NDUFS1, ANGEL1, EIF2B3, SMARCE1, P2RX1, RFPL3, KCNK5, SRF,
FANCI, CPLX2, CDKN1C, ESD, CCL7, NDUFB3, ESR2, PPIG, THOC7, ZNF770, CCDC134, ERC2, CYRIA, F11, RPL39, C1orf174, ODAD2, ZNF286A, GPR6, RNF185, N4BP1, SNX10, PSMB2, NPM3, MARCO,
GABRA5, COL4A6, FASTKD2, NDUFA5, IMPDH1, TRIP4, ATP5F1A, USP15, SNRPD2, FKBP2, PPP4R3B, PEG3, EIF3M, DLK1, SLC11A2, CDC6, COX7A2L, DCTD, HCK, ATG3, NR0B2, UFSP2, ATP5MF, MEFV, CLEC11A,
PPP1R16B, INHBC, PMAIP1, COX4I1, PLCL1, AGRN, LUZP2, NFYC, LRRN2, PSMA5, KARS1, LILRB5, TM2D3, RAD51, HAUS6, WT1-AS, NEFH, MYL6, NECTIN3, PSME2, SCARB1, RECQL, SERF2, POLR3B, CTRL,
EML3, UPK3B, SHCBP1, LY6H, TNS1, HSD11B1, VPS33A, KLHL41, MSL1, SLC15A2, VDAC3, CYLC1, RUBCNL, NFE2L2, PTBP2, SLC17A6, MRPS10, C1orf50, PRDX6

Decreased expression (233):
HDAC6 NEDD4L ARHGEF5 STXBP1 RHOBTB3 BCL2 ACSS3 HLCS TRAK1 ATP2C2 COLGALT2 ATP6V0A4 CDC14B KIT PCK2 SEMA5A MARCHF6 PAPPA2 NAV2 NPC1 TNIK TACC2 MID2 GRK4 FAM110B
HTRA1 AHCYL2 ASB13 HEY1 TSC1 MTCL1 KLHL3 EGFR ALDH3B2 CCDC102B SYBU FCER2 TFCP2L1 RARB RNASE6 IQCE MORC4 SNX19 PPFIBP2 MBNL2 ACSM1 UGGT1 RAB27A MREG NUP210
SPEN NISCH TRIM13 AZGP1 EMP2 DLG5 TRIO ADCY9 PNPLA4 FOXI1 ARSD ABCB4 DDX60 MID1 HPD CPE C2CD2 NACC2 ST6GALNAC2 CXCR4 STARD7 FANCC IFI44L RSAD1 DAP
APLP2 ABCC6 TMEM131L FOXN3 AGR2 PPP2R3A IFNGR1 PLPP3 SSH1 PEX7 NLGN1 SULT1C2 RNF2 CLEC16A TTLL1 RBM39 AHR UBAC1 ADARB1 PMPCA MAST4 INPP4A CLTA NEDD9 EPS8L1
MYO1B CADM4 CEMIP2 NRCAM GALR1 FMO3 HOXA5 ENDOD1 FRMD4A TNFRSF10B ABCC3 HLA-DQB2 STS STK39 TM9SF4 NUP62 IFI44 FGD1 MGST2 PPP1R26 UST SGK1 ZNF385D VANGL1 FTL
NRIP1 IRF9 KCNE1 KATNIP CLN3 FZD2 PIP4K2A CHRNA9 SPAG6 KLF9 SLAMF1 FYN FOXF2 MPP3 LINC01278 GPRC5C LAMP3 HMOX1 UCN PSD3 TRAK2 ABCA1 CLOCK MED13 DDR1
OSBPL3 EPB41L5 CATSPERG ADGRF5 UGGT2 BMI1 MET THAP12 PARD3 FCGBP SLC2A10 WDR45 SPATA6 PTPN6 ASXL1 NGF ACP6 BRPF1 DUOX1 PECR MYO6 MBD1 IL19 CCDC93 PTPRK
GRIA4 SERPINA3 IFT140 CUTA ACVR2B MAP2K6 GOLGA2P5 IL17RB CRTAP COBL DOCK9 GLB1L CISH SNTA1 GFAP ROBO1 MAP4K1 PRRC2B ITM2B ABHD2 PCDHGA3 COL4A3 CRYAB ADCY6 NFIL3
GPER1 MCOLN3 GGT5 TYK2 CROCCP3 ADGRL3 APOE NXN SRPX LOC730101 SQSTM1 TATDN2 MAPK13 CTNS BCL7A SPHK1 CHST3 SUPT20H SPPL2B PYGL EPB41L4A PTGES GPRC5A TMEM8B OGG1
HYAL1 PTPRZ1 ATP7A LONP1 HSD17B3 SETD4 PDK3 SLC6A14
